Nucleus Gene Module From Mouse Brain PMID20616000
Homo sapiens, Enrichr library HDSigDB Human 2021

Study: PMID:20616000
Set type: gene signatures collected for Huntington's disease research
Resource: https://www.hdinhd.org/

Genes (668):
MTCH2, FGF12, IREB2, VMP1, VPS72, ATP6V1C1, STAM, FABP5P3, SLC30A5, TUBA3D, TRABD, KRR1, HNRNPDL, ARL5A, GNPNAT1, STEEP1, ENKD1, EEA1, KCTD12, ESF1, SRSF5, FXR2, DLD, ELL2, UBE2E1,
LBR, NR1H4, CORO1A, AKAP17BP, GUCY1B1, RAB18, SLC39A6, VBP1, CCNG1, RGS11, CEBPZ, RASA1, EIF4A2, UBE2B, RUFY3, BNIP1, PGF, FKBP1C, ZSCAN26, PCYOX1, SLC25A4, ABCA2, GJA1, CHUK, YWHAG,
TBC1D15, PLAC8, TNP1, HNRNPH2, HNRNPCL4, SKP1, KPNA4, KIFAP3, DDX5, GABPA, TTC33, RAD21, PGRMC1, RELL1, SCG3, UBE2D2, TBK1, PTEN, PHLDA3, UBQLN1, IMPA1, UBE2N, ELOVL2, OGA, ZNF322,
FAM8A1, VAMP4, CYP4F3, CSTF2, ZCCHC10, FYTTD1, NXF1, ARHGAP21, YTHDF3, WRNIP1, SNAP91, RALGDS, SLC71A1, TANK, PAIP2, LACTB2, RABGAP1L, SYT4, ACSL4, CBFA2T2, ABHD16A, FBXW4, CTCF, SLAIN1, TRAPPC12,
MATK, HSDL2, SNX14, PLRG1, ID2, RAB2A, BACH1, AP1B1, ZNF143, ZNF638, LGALSL, STT3B, ATAD2B, G3BP2, NHSL2, VAPA, EFNB2, XPO1, FAM13B, ATP13A3, GPHN, MSL2, TSPAN12, ANKRD46, UBAC2,
PTGES3, ZFAND6, EIF5, LATS2, VPS35, MEF2D, TAX1BP1, KLHDC2, BCKDK, TADA1, PKIA, TM9SF3, RGS2, QKI, CHGA, USP14, RAB1A, OSBPL1A, CDADC1, LIN7C, SOWAHA, ZFX, STIP1, ZFYVE19, CDK5R2,
ATP6AP2, RBBP9, MAGEH1, PELI1, DDHD1, SRSF1, OGT, ADSS2, WNK2, FBXO3, CNOT6L, CYB5R4, TSSC4, SLC30A9, SOX2, GABRA3, UBE2G1, ACSL1, HSPA9, UGCG, FABP5, DNM1L, MINPP1, FBXW11, FNDC3A,
SPG21, PKD2, COL9A2, FAM120A, LRRN1, NAMPT, SYT5, TUBA3C, ARMC1, DDX19A, ARIH1, TXNRD3, TFDP1, SLC6A1, HNRNPK, PRPF38B, ADGRE1, GDPD3, RNF11, USP19, TMED7-TICAM2, MFGE8, FBXW7, CITED2, CLIC4,
PCMT1, CLOCK, CLIP4, BNIP3, CACUL1, SLBP, ANKRD17, TMED7, MLF2, FGFR1OP2, UBR3, HSPD1, TTC3, HSP90AB3P, ADAM9, SRSF3, RUNDC3A, THAP4, SOX10, HNRNPH1, HSP90AA1, ADAM10, TRPM7, FBXO38, BNIP3L,
COPS2, PRNP, SLC61A1, RPL3, RNF5, WDR77, CDH2, CLCN3, ILF2, BSCL2, NARS1, RIDA, PSMD12, MARCHF5, EMID1, NCOA6, LYPLA2, PCBP1, RCN2, IFITM10, SCAF8, ITM2B, TMEM245, HNRNPR, NAPB,
SLMAP, EVI5, MAN2C1, PRSS23, SAPCD1, CNTN1, VPS4B, SHISA5, AUP1, AKAP17A, TNPO1, PPP2CA, GRIN2C, CAPZA2, SMARCA5, RSRC2, CLTC, ZFR, ABCB7, HNRNPCL2, APOBEC2, TMEM59, NEDD4, MRPL50, PSMD3,
SNAP25, BCLAF1, SIGMAR1, IVNS1ABP, DLX2, RAB5A, MTIF2, UBXN4, SYT3, XPO6, GAS2, MED12L, GABRG1, H2AC19, NTSR1, KAT2B, RAB7A, NDN, EPS15, SMIM10L1, FERMT2, MGAT2, TGS1, GNAI1, NAP1L1,
MDM2, SLC38A2, SNX2, PTPRZ1, TUG1, FAM91A1, TLCD4, ATP6V1D, CAPN7, GNE, MTERF3, RWDD4, RBM18, USP1, HNRNPCL1, CDC7, LSM14A, NRSN1, CYRIB, ZFP36L1, MASP2, NFYB, SPCS2, GAD1, URI1,
SOWAHC, SCOC, HDAC2, NAV1, ACTR6, PTBP3, PJA1, CDC42, ARPC2, YJU2, SCP2, NAP1L2, ZNF275, EID1, SP3, MYCBP2, ZNF878, CUL3, HSP90AA4P, FAM76B, MAT2B, BZW1, RNF141, CACYBP, SF3B1,
TMCO1, ELAVL2, UBE2D3, SGTA, ITFG1, UGP2, NDUFAF1, TP53BP1, MORF4L2, CCNL2, A4GALT, GDI2, RUVBL2, MID2, TMEM134, ISCA1, IMPACT, GRSF1, PLD2, SCN1A, MBNL1, UBLCP1, STX7, SOS2, PREPL,
REXO1, TARDBP, ATP5F1A, PRPF39, EPHA7, MARCHF6, WDR82, MED12, DEK, RHOB, SRSF10, TTC7B, KLHL9, TOB1, MYO5A, TMEM123, MRAP, FZD5, MRFAP1, THUMPD3-AS1, PARG, OSER1, RNF220, H2AC18, ARF4,
RAP1A, SLC6A9, EIF4G2, CSK, RDX, SH3BGRL, ATL2, NME1, IPO5, CD164, ZIK1, YTHDC1, RTN4, ZNF207, RNF103, RARS2, COX7A1, SERINC1, VDAC2, RPP25L, NDUFAF4, XPOT, FOXJ1, DHRS1, NDUFS1,
KRAS, CLVS1, SLC4A7, RBM39, SLC33A1, SCG2, TMEM234, MATR3, CAPRIN1, ZNHIT2, LUC7L3, HSPA8, CSTF2T, NRBP1, CADPS, DRAM2, PDHA2, PTPRO, ATF2, ST6GALNAC5, ZCCHC7, GLRB, AP3S1, TXN2, HNRNPC,
MRFAP1L1, PHKA2, ATP9A, UBA3, WSB2, ZFP37, TNKS2, SRSF11, EIF3A, MAPK1, SPCS3, ENTPD5, CCT8, ULK2, LY6E, WBP1, AP3D1, GPM6B, PLS3, EEF2K, RCN1, PSIP1, CDK8, TMX2, DDX19B,
LTC4S, TMEM160, PIP4P2, PLAGL1, PDHA1, MED23, SLK, TSPAN6, SYNCRIP, STMN4, C1D, ZNF598, TUBGCP3, SEC61A1, SNX10, CDK14, RANBP9, TCP1, KMT2E, ST8SIA4, RXRG, MVK, CGGBP1, MAP1LC3A, RAC1,
CLK1, IMP3, CSNK1D, APP, PLA2G4F, ZHX1, TBPL1, USO1, RAB11A, TSEN34, YME1L1, EDEM3, SPAST, JOSD2, CDC50A, IPO8, SC5D, AZIN1, SSR1, FZD8, PKP4, KIF2A, YWHAQ, ZNF644, PDIA3,
CAPNS1, HNRNPA2B1, TM9SF2, SF3A3, HSP90AB1, SEMA6C, FKBP1A, UBA2, HNRNPU, RBBP7, PGLS, ZFP62, STXBP3, SACM1L, CDC73, VOPP1, RBBP6, HDHD2, PSMC6, SLC23A2, SUCLA2, TOP2B, TRAK2, ACVR2A, CINP,
CAPNS2, IST1, SERINC3, MEST, SMIM7, NUCKS1, ABI1, UBE2V2, USP33, GNA13, FKBP1B, GTF2A1, RHOQ, COMMD3-BMI1, GYS1, UBE3A, ARL1, NBN, SRSF2, CREBRF, LIMK1, KIF5B, IPO7, DIDO1, RBM25,
DYNC1I2, RAP1GAP, G6PC3, NAA30, SSB, TFDP3, CSE1L, AMOT, USP9Y, TPRG1L, PNN, HERC4, TCEA1, LMO7, UBQLN2, NPTN, PPP3CA, HNRNPA3, TDP2, CASP8AP2, RREB1, FUBP1, UBE2NL, SLC71A2, HMGCR,
PRKCE, SMNDC1, TIAM1, FNBP4, DYRK1A, GNG10, MTMR9, TOMM70, YY1, ARMCX2, CTBP2, KPNA3, KCND2, ZMYND8, CLK4, DNAJB6, SBF2, MATN2, CD200, CCDC88A, EMC2, USP5, NUP62, GTF2E2, OSBPL11,
SPNS1, CNDP2, TCERG1, MTPN, PRP4K, EIF1AX, TRNT1, CPEB2, LAMP2, KIF16B, PTBP2, CSNK1A1, PTN, USP9X, ADAM28, TSPYL4, ACTR2, BTBD1, PRKD3, TOR1AIP2, HCN2, RASGRF1, RETREG1, DNAJB9, YTHDF1,
AGFG1, GPALPP1, RAPGEF4, EIF1AY, GOLPH3, FAAH, TCF12, FMR1, BMI1, SMARCA2, ZNF326, RNFT1, LDB1, CYTH1, SCD, TSC22D1, RPGR, EIF3J
